Screen: Cell-essential genes in 8305C
Species: Homo sapiens
Database: BioGRID ORCS
Description: To identify gene hits at an FDR < 0.05, ORCS estimated FDRs for the CERES Avana dataset using customized gold-standard positive and negative sets of genes. The custom positive set included genes essential in at least 90% of cell lines in both the CERES Avana dataset (PMID:29083409) and the 10 lines included in Bertomeu et al. (PMID:29038160). The custom negative set included genes essential in zero cell lines from one of the two datasets and in <=10% of the other dataset.
Cells: 8305C (Anaplastic Thyroid Cancer Cell Line)
Setup: Timecourse, 21 Days
Phenotype: cell proliferation
Library: Avana (CRISPRn, knockout, Cas9)
Format: Pool, negative selection
Genes scored: 17670
Analysis: CERES
Hit criterion: Score.2 (FDR) < 0.05
Study: Meyers RM (2017), PMID 29083409

Hits (1919):
RAN, ATP6V1B2, EEF2, ANKLE2, CCT3, PSMB3, SNRPF, TARS1, PSMD7, CHAF1B, SARS1, KPNB1, ETF1, MYC, RPL12, TOP2A, ESPL1, SS18L2, SBDS, BUB3, KIF11, PSMA3, PSMA6, SNRNP200, TBC1D3C,
FAU, GINS2, NARS1, TRMT112, EIF2S1, COPB1, XPO1, DBR1, POLR2L, FARSB, PAFAH1B1, WEE1, RUVBL1, POLR3A, VPS25, POLR2A, CCT4, PSMA1, RPL23, PRELID1, LUC7L3, LYRM4, LTO1, BUD23, RPS15A,
RPS29, SNRPD1, RPS11, PSMD4, POLR2J, PRPF19, RPS20, PHF5A, YARS1, PSMB6, POLR2I, DDX56, CDC16, TRRAP, CDK1, SRSF3, PSMD14, PSMA2, UBL5, SPC24, RPL37, ATP6V1F, AARS1, RRM2, PDRG1,
PSMA5, RPS16, RFC2, NUDT21, PPWD1, ATP6V0C, RPL10A, POLR3H, INTS11, PSMB5, PPP2R1A, CDCA8, CDC23, PCNA, LSM2, EIF3A, DDB1, TCP1, POLR2B, SF1, SF3A1, POLR1C, PDCD2, COPA, SNRPE,
BUD31, RPLP0, CDC45, SRSF2, SNRPD2, PSMB4, KARS1, RPL8, UTP4, UTP15, EIF1AD, CDC123, DNAJC17, CIAO3, HNRNPK, ALG11, POP5, PFDN2, UBR4, ISCU, DPAGT1, BRF2, RBM22, ALDOA, XAB2,
RRM1, POLD3, AIRIM, XRCC6, RACK1, RPS13, CHMP6, SMU1, VCP, GPN1, POLR1A, DDX49, SNRPA1, NIP7, SNRPB, RPL14, CRCP, CPSF4, MMS22L, RABGGTB, RPL24, POLR3K, CWC22, TRNT1, MASTL,
INTS9, RFC3, CHEK1, MED11, PRPF8, RPL7, POLE2, TSR1, MCM5, RPL31, DHDDS, TXNL4A, SNAPC1, RPS6, RNPC3, PCBP2, MTBP, DHX15, HAUS5, RPP21, CDK7, ARL2, CLNS1A, WDR43, ATP2A2,
FBL, TUBGCP2, DYNC1I2, AURKB, SF3B4, LRR1, RPL27, TUT1, RRP12, LSM7, NUP93, COPS6, PUF60, RPAIN, GINS1, COPG1, ERH, NEDD1, PELP1, DONSON, SDE2, CHERP, RPS9, ACTL6A, PRPF38B,
NELFB, SNU13, GGPS1, RPL11, PSMA4, POLR3B, DDX55, HEATR1, PSMG4, GAPDH, DHX37, ZPR1, LONP1, EIF3B, POLR2D, LSM8, SNRNP25, RPS25, PRPF38A, POLR2E, WDR12, YKT6, MED8, PRPF31, DHX8,
NHLRC2, PLK1, ANAPC11, PPA1, HSPA9, DTL, SOD1, NCBP2, EIF3CL, BIRC5, COPB2, NFS1, SEC61A1, HAUS1, MED30, PRMT1, SMC2, MTOR, HYOU1, IARS2, CHMP2A, HNRNPH1, CDC5L, BUB1B, NOC3L,
ANAPC2, MCM7, PSMA7, CPSF1, RMP64, CLP1, SF3A2, DUT, OSGEP, RPS17, GTPBP4, CKAP5, TUBG1, SYS1, GPN2, USP5, DHX33, NACA, ATP6V0B, PRKRA, ATP6V1A, DYNLRB1, RPA1, RBM8A, WDR18,
ECT2, MMS19, TAF6, RPL9, RPL5, RCC1, SNW1, TRAPPC1, TBC1D3H, RPL4, INTS3, PSMD3, RPS24, WDR82, EXOSC8, EIF2B3, PFDN6, GTF3A, YJU2, SF3B5, SPOUT1, PRC1, GINS4, EIF3I, TOMM22,
GEMIN5, WDR55, UBE2N, SAE1, WDR74, RPL32, ARCN1, PSMC3, CSNK2B, SF3B3, MDN1, NUF2, RPS14, RPS8, SMARCB1, RPS28, ARMC7, RAE1, H3C15, SAP18, CENPN, GPN3, RSL1D1, RNGTT, WDR77,
NCAPG, COPS5, SUPT6H, EIF4A1, ACTR2, DDX41, SRP54, CIAO1, TRAPPC4, EPRS1, SAP30BP, CCT2, U2AF1, U2AF2, CTCF, URB1, ZMAT2, DDX54, ELP5, CDC7, NUS1, TIMELESS, GUK1, RPP30, CDC27,
NUP133, KRR1, BMS1, TONSL, EIF5, POLE, PMPCB, IMP4, KCMF1, RSL24D1, RRS1, NMD3, ZBTB11, NEDD8, NOL10, POLR1F, UTP20, TXN, RUVBL2, THAP1, EXOSC6, RPL19, DAD1, RPL18A, RPS15,
RPLP2, CCND1, RPP14, INCENP, NIFK, SRBD1, VARS1, WBP11, SLC39A7, BRIX1, SLU7, UBTF, NCBP1, RPL3, NSF, TANGO6, SRSF7, NOL9, NAA15, RBM14, CHMP4B, TPX2, POLR2G, RPS27A, CDIPT,
RPS19, MTREX, FNTB, NUP205, RPL37A, PRIM1, TIMM10, CSE1L, CIAO2B, TAF1C, EIF2B2, SRP14, DDX47, POLR2C, PWP2, CARS1, BYSL, NUP85, RPL26, PAK1IP1, NOP2, MIS18A, DTYMK, RPL7A, RABGGTA,
CLTC, SNAPC5, MARS1, DDX10, PCF11, ALG2, ISY1, CENPW, DMAP1, AURKA, IARS1, TBCB, RPN1, MVK, SMG1, HMGCS1, RPL18, WDR3, USP36, KAT8, EP400, ORC6, ELP3, SEPHS2, EIF3G,
CENPK, TRIAP1, CCNA2, RBM48, HNRNPM, CPSF3, FCF1, SMN2, THOC7, SSRP1, WARS1, FERMT2, HINFP, MAK16, CDT1, WDR75, PDCD11, NOC4L, CFAP298, EEF1A1, DNAJC9, PHB1, NCAPG2, KIF23, EIF4A3,
CTDP1, TNPO3, RPS3, SBNO1, CENATAC, CDC20, AFG2B, NDC80, NUTF2, PCID2, DARS1, NOP16, RACGAP1, IMP3, TRAPPC3, ABCE1, CDK9, RBM25, SEC13, CUL1, GTF2B, RRN3, FEN1, TPR, SPC25,
HSPA5, RPS12, WDR7, DCTN5, RPS18, NVL, HSPD1, METTL16, SFPQ, PCBP1, MPHOSPH10, SF3B2, NOB1, SEC61G, CDC6, PSMD11, EIF3E, GEMIN6, DPH3, NOP10, NUP43, RPL35, LSM3, CAPZB, TTC27,
SASS6, COPS3, MCM2, PMF1, TMA16, SYF2, ATP1A1, PRMT5, SRSF11, RPL27A, ZBTB35, PSMC5, AK6, RTCB, RPS3A, IPO11, ELAC2, SNRPC, POLR1B, NLE1, TUBB, ANAPC4, CHORDC1, SNAPC2, AHCTF1,
RPA3, RPL17, PFN1, CCT5, RPP40, CDCA5, MED17, CNIH4, POLR1H, RPL38, ZMAT5, SF3A3, PABPC1, GARS1, EXOSC4, CHAF1A, MCM4, MAD2L2, ZNHIT2, TAF8, POLR3F, BRAF, COPZ1, CDAN1, PPP1R12A,
CHD4, CIAPIN1, RPL15, RPL36, NOP58, HNRNPU, CDC42, COPE, ZNF207, SNRNP35, PSMD13, INTS5, RFC5, ILF3, SF3B1, PES1, SEH1L, MED9, VMA22, RBM28, INTS4, CRKL, DCTN6, SMC4, PAXBP1,
SSU72, RIOK1, SYMPK, SNRNP27, LSM6, ECD, CSTF1, SUPT16H, RPN2, SEPSECS, SON, PRPF6, EXOSC10, SNRPD3, GINS3, PPP1R11, UFM1, HSPE1, ZNF830, LETM1, PSMG1, SART3, GTF2E1, RPS23, SHQ1,
IPO13, UBE2I, CCT6A, UQCRH, NAA50, TTC4, HNRNPC, ZCRB1, NCAPD3, RPA2, ALG1, ALG14, POLR3C, CEBPZ, PSMB2, PSMB7, EMC3, NOL6, TBCC, NRF1, PTPN23, NPLOC4, EFTUD2, WDHD1, CNOT3,
BANF1, TAF5, RAD21, POP1, SMC3, PPP1R10, XRN2, TLN1, CHCHD4, RPS2, PSMD1, ANAPC1, RAD9A, WDR5, DNM2, SRP72, NUP107, EBNA1BP2, DDX11, RPL13, TRAPPC11, VPS28, CDC73, SRSF1, UTP23,
RPAP2, RNMT, POLD2, TOP3A, YEATS4, SRRM1, MSTO1, GNL2, NUBP2, KRABD5, PHB2, SACM1L, MCM6, SNF8, BRD4, SENP6, EEF1G, TUBGCP3, PPP1R2, BORA, U2SURP, TPI1, HARS1, NXF1, NUP160,
SLC7A6OS, ATP6V1E1, CCDC86, NRDE2, LSM4, PIK3C3, SUPT5H, CPSF2, NOP56, RBM39, VPS13D, SRSF10, NCAPH2, ELOB, TRAPPC5, KANSL3, RBBP5, TBCA, HDAC3, KTI12, ARIH1, DCTN2, SNRNP70, RPS27, TRAPPC8,
SART1, KIN, CDC37, POLR2K, VIRMA, GPX4, HSCB, GTF2A2, BCAR1, TBL3, PKM, RPF2, ELP1, EIF4E, CCT8, TUBGCP4, TBCD, TAMM41, RANGAP1, COPS4, RPL28, SGO1, UPF2, EXOSC2, COPS8,
RPSA, NPAT, DDX20, MNAT1, ABCF1, PLK4, GTF3C6, LSG1, CRNKL1, EEFSEC, PSMG2, SRRT, INTS1, UTP3, PMPCA, PSMD2, PPAN, DNAAF10, NAPA, DYNC1H1, SMC6, HAUS6, LSM5, MAPK1, ILF2,
GNL3, TAF2, ELL, SKA3, SMG6, PYROXD1, METAP1, TARDBP, QARS1, RFT1, EIF3D, MED4, THOC5, NOTCH2NLA, DHPS, PGS1, RBM17, URI1, SPCS3, MEPCE, TMEM258, EXOSC5, INTS7, METTL1, PTPMT1,
LTV1, EMC7, KIF18A, TOMM40, BCLAF1, CHMP5, RAD51, PPIL4, TSPYL5, LARS1, BANP, HJURP, PAM16, MIS18BP1, SNRPG, NAT10, PABPN1, PSMD6, STX5, PPP1R8, TSEN54, DDX59, XRCC3, RIOK2, WDR73,
ATP6V1C1, RHOA, AQR, PSMC6, RPL23A, ELP6, CENPH, TOMM20, PGD, DDX18, CCNH, MAP2K1, POLR2H, GTF2H4, NCAPD2, NUDC, PAF1, CSTF3, MVD, EMC1, GSPT1, DDX23, USPL1, GRWD1, YAE1,
UBC, PELO, MCMBP, TRA2B, PPP4C, URB2, IPO7, SIN3A, TICRR, RBM19, KRI1, VPS51, NOLC1, FARSA, POLD1, PSMC2, EIF3M, MED1, DDOST, XRCC5, IK, TSG101, NSMCE1, PREB, DHX9,
ZSCAN20, ESF1, SRP9, DDX21, GNB1L, PSMG3, MED18, NFYC, SEM1, RPL6, NUDCD3, CMTR1, POP7, SMG5, RBBP6, YRDC, CDC40, NUP155, DSN1, ACTR6, RBBP8, CCNK, GTF2E2, H2BC11, HNRNPL,
FOXD4, SNAPC3, FBXO5, NHP2, GRPEL1, UBE2M, TTK, FDXR, UPF1, RPF1, COG3, ATR, ZNF559, RPL34, NDUFAB1, MAD2L1, MED22, SCFD1, CEP192, SPDL1, YARS2, TIPIN, EIF2B4, ADAT2, THOC3,
UBA3, NOP14, TIMM29, TPT1, SETD1A, NUBP1, NOL12, TOPBP1, PKMYT1, AFG2A, TMED7, BOP1, POLA2, EIF4B, GBF1, SFSWAP, GPS1, ST20-MTHFS, SPCS2, TMED2, DDX42, UROD, FIP1L1, NOP9, CENPA,
WDR70, SNIP1, MCM3, TTI1, DR1, POLR3E, RPAP1, PGAM1, YJU2B, BRF1, C19orf53, SNRNP40, EIF3F, JUN, PPP1R7, NAE1, NUP98, UFD1, RRP15, EPC2, SMNDC1, RPTOR, EIF4G1, RBBP4, RBMXL1,
PDAP1, RRP1, DDX51, UBA2, THOC1, GMPPB, KAT5, ARGLU1, SRF, VHL, PTK2, ATP6V1G1, MIOS, LSM11, NUP54, PSMB1, IFITM3, RUMY2, PLRG1, TIMM9, CTR9, TERF2, ESS2, SLC35B1, MRGBP,
YPEL5, HAUS8, PRELID3B, FAM25G, UBA5, H3C13, TUBA1C, EIF6, SMARCE1, CMPK1, MRTO4, ENO1, WDR33, TAF7, UBA52, NUCLEOLIN, SF3B6, XPO5, GEMIN4, CTDNEP1, NUP88, RPS7, POLR3D, ATP6V1D, VMA12,
JAZF1, DICER1, VRK1, GTF2F2, PHAX, WWTR1, NSMCE3, SNAPC4, RBAK-RBAKDN, NOM1, MED26, TFRC, DOHH, VPS41, EIF2B5, CSNK1A1, SKIC8, BDP1, SDHD, H2AZ1, HAUS4, MFAP1, POLR1E, TP53RK, CPSF6,
PSMC1, DNAJC8, PNN, RINT1, NDC1, CENPT, METTL14, UTP18, CACTIN, PSMD12, GTF2H1, NOL11, EFL1, NFYB, TIMM13, ANAPC5, NCAPH, CHMP7, ROMO1, TRAIP, TIMM23, DNTTIP2, MAGOH, TAF1B, ZNF407,
CEP131, ACTR8, MYBL2, LRRC37A3, 729574, MRPL21, PRPF40A, FXN, NDOR1, RPL7L1, RTRAF, RAB6A, LIMS1, TIMM44, HMGCR, CWF19L2, ZFP36L1, PFDN1, TXNL4B, RTF2, DHX36, RRP7A, EWSR1, DIS3, CINP,
MAT2A, SNUPN, VMP1, SNRPB2, NUP62, MCM3AP, EXOSC7, NELFCD, GOSR2, TINF2, ZC3H18, RPS5, RPLP1, SUPV3L1, TCOF1, FLII, MRPS21, MARS2, EEF2KMT, PSMC4, E4F1, ACTR10, MED6, EIF3H, PFDN5,
CCNB1, CHCHD1, HAUS3, SRCAP, MLST8, WNK1, TGS1, RIC1, TOE1, YBX1, UBE2L3, ICE1, FMC1-LUC7L2, PPIE, OIP5, CTU2, TUBGCP5, YY1, EXOSC3, SRP68, UBIAD1, ZNHIT3, SRP19, SRPRA, EIF2B1,
TARS2, TELO2, POTEG, PDE4DIP, NRBP1, PPRC1, LCE1C, FAM86B1, BTF3, ALYREF, RNPS1, RPL41, ING3, COASY, ADSL, COPS2, ICE2, DDX19A, TBCE, NUP214, PPIL2, GAK, OTOP1, KDM2A, GTF3C5,
SUGP1, GGTLC2, TOP1, ERCC2, TSEN2, RPAP3, MED20, SRFBP1, ZC3H8, INTS12, EGLN1, NELFA, MRPL4, DDX6, CCAR1, BAP1, NDE1, AFG3L2, CCDC174, ARFRP1, RPS21, TUBA1B, ADAT3, GFER, UTP25,
HSPE1-MOB4, RGPD6, FNTA, VPS33A, DNAJA3, GTF2H3, NBPF3, SRPRB, AP2S1, ATP5MF, RCL1, BRAT1, CDK11A, POLR2F, PLA2G10, ANLN, ZNG1B, CTNNBL1, GTF2H2C, AKIRIN2, CENPE, SNRNP48, SKP1, TTF2, HYPK,
MAU2, TERF1, NOL7, RELA, HAPSTR1, MIS12, BUD13, DYNLL1, ISG20L2, PSTK, MRPL49, CCDC59, MZT1, KANSL2, GJA3, MKNK1, RARS1, ANAPC15, PPP1CB, KIF20A, ZMYND8, FOSL1, AAMP, PPIL1, HECTD1,
ARID1A, KRTAP5-7, ITGAV, KDM8, INTS8, ARF4, ARPC4, OR4F4, RPP25L, PPP2CA, MRE11, TAF1A, NAA25, RPL30, SRSF6, TTC1, AATF, IL1R1, FAM32A, KIF18B, SDAD1, PARN, RPP38, WTAP, CCDC6,
RMI1, YEATS2, MBNL1, EXOC3, PPIH, PDPK1, SPDYE1, MRPL27, RPS19BP1, USP8, FTSJ3, DENR, FBXO42, RSRC2, AGAP6, RBM42, ZNHIT6, SSB, GPHRA, MYBBP1A, GAR1, SYNCRIP, NUP153, LSM12, GET3,
C1D, NOP53, STX18, LENG8, PI4KA, SURF6, RAD51D, PWP1, KDSR, RTTN, ACTB, TRMT5, GPI, ELP2, TFIP11, PDCD7, USP7, SPRTN, NSL1, AP2M1, NSA2, PRPF4, EXOSC1, RAD17, MOCS3,
IPO9, INTS2, RPE, METTL3, COG2, SUGT1, UBAP1, ZRANB2, POP4, WDR26, PRPF3, ZNF236, CNEP1R1, EIF5A, VEZT, EDC4, OR7D4, PSMD8, RFC4, PIK3R4, ANKRD20A2P, DDX1, BUB1, NPM1, HIRA,
EMC4, YAP1, UBE2D3, ATL2, ARPC2, CFLAR, TBL1XR1, EIF1, INTS13, NAA20, MRPL53, CDK6, DCLRE1B, OR2M3, ELAVL1, TMED10, OLFML3, GTF3C3, PPP1CA, ORC1, NR2C2AP, MBD3L2, CFAP20, PXN, NUDT4,
RNF4, RNF40, HMGN2, KCNA10, GALP, INTS14, ZNF253, REV3L, CHTF8, ILK, TUBB8, THG1L, ELOVL1, DPY19L2, TMEM184A, GPR61, XPOT, DNM1L, OVGP1, RPL29, STIL, WDR24, ANAPC13, H2BC13, RNF31,
HS6ST1, CNOT1, OSTC, CEP85, VPS45, SDHAF2, DNAJC11, ASPM, YPEL1, TICAM2, FBXW11, OSBP, SPDYE2, ELMO2, MED21, NUP35, OR7A17, CDK2, EXOSC9, H2BC4, NSMCE2, RICTOR, ARPC3, CNN2, VPS18,
UTP6, EXOC4, UFL1, UTP11, ARRB1, OXSM, GSTT2B, ATP6V1H, GEMIN7, CHMP3, TEN1, MRPL54, CENPC, COX17, HAPLN4, CNOT9, MRPL10, ACTR3, GTF2A1, GTF3C1, HSD17B12, PDCL, KLF7, ORC5, DDX27,
C9orf78, GOLGA8K, TACC3, ACTR1A, OR7A10, DNMT1, SPTSSA, GTF2F1, GABPB1, INS, WDR4, WDR46, STRN, GTF3C2, MYD88, BARD1, FSAF1, KLC2, KANSL1, URM1, IFITM2, UBR5, CYCS, PRDM10, MRPL34,
SOD2, USP10, ARGFX, IFT70A, PRODH, AARS2, BRCA1, MED7, PNKP, ZNF763, DIMT1, RHEB, FCGR1BP, SLMAP, MRPL33, ELOF1, ZNG1C, ZNF492, TEX10, METAP2, INO80, AGAP5, ZNF442, MRPL57, LSM10,
MRPL12, PTPA, MYO1H, RRP9, FDPS, DDX46, HSPA14, LAMTOR4, DDX24, H2BC6, RNF14, LAMTOR2, ELP4, DDX52, TXNRD1, NOL8, ASF1B, BCAS2, FIS1, OR1D2, RNF20, ATP5F1D, TCERG1, NOPCHAP1, RAD51C,
SMC5, RBM15, VPS29, NAF1, UCHL5, EMC2, EXOC5, CPAMD8, XRCC2, HAMP, DPF2, KLF16, BRCA2, SREK1, PKN2, ARL4D, DCTN4, MRPS9, MRPS23, ZWINT, ABHD11, WDR83OS, LPAR2, DRAP1, DHX16,
ATRIP, H2AC20, RNASEH2C, GFM1, USP39, POLG2, PPARGC1B, EPN3, H2AX, PMVK, ZNF254, GIGYF1, PIK3CD, SMARCC1, SKP2, IMPDH1, TRAF6, PTPN1, MOG, GRB2, SEC16A, TSEN34, GNB2, VPS72, TMX2,
EXOC1, HNRNPR, ZFC3H1, LMNB1, MRPS11, NKAPD1, MRPS34, MRPL43, LRRC8E, FZR1, C1QTNF4, MRPL45, MAPRE1, RANBP2, INO80B, NUMA1, KIFC2, MST1, PDCD5, VPS54, BCL2L1, INTS6, DOCK7, CENPL, ZFP90,
CST6, SERBP1, TTI2, SRSF4, TRIT1, PPAN-P2RY11, RPL17-C18orf32, CHLSN, STK11, INTS15, DBF4, COX7C, RANBP3, MICOS10, THAP12, FRG2, ALG8, EAF1, NACC1, PRKRIP1, TRIM49C, TNNT2, OST4, ZNF676, FGFR1OP2,
SCYL1, MRPS5, CCT7, RIC8A, SERF2, CUL2, MRPL39, TUBA1A, MRPL16, AASDHPPT, ZFP69B, SARNP, ATF4, FBLIM1, MFN2, OR5K2, CEP152, ALG1L1P, ACIN1, SUCO, USE1, CENPS, TMED8, EIF4G2, LTBP3,
MRPL32, CDK4, AQP7, RBM33, GLMN, MRPL55, PSME1, SLC7A5, SNX32, ZC3H11A, MED28, H2BC18, RTF1, MAFF, PSD4, TAF10, WDR1, DPH2, TPP2, ZBTB17, SARS2, FOXL2, MGAT1, SLC39A10, PI4KB,
NPIPA5, ARHGAP11A, NDUFS5, SAP130, KCND3, GON4L, RFFL, ARHGEF7, ESRRA, HARS2, SUPT4H1, CLASRP, NBAS, DNAJB1, OR1J1, OR1E2, POU5F1B, PPY, E2F1, E2F6, SYT15, ICMT, CFDP1, DLG1, C19orf67,
EIF3L, ADRM1, SUDS3, CD2BP2, CDK12, RPRD1B, RAB10, TRNAU1AP, ZNF14, STRAP, YJEFN3, GTF2H2, DCTN1, CLSPN, H2AC4, MED10, CDC42EP2, RNF8, ATP5F1B, LRPPRC, TNRC6B, ZBTB7A, TIMM22, MAX, ERICH6B,
SCGB1D1, RASA4, PGPEP1, TVP23C, MYB, GOLGA6A, POLRMT, OR11H1, BET1, NASP, THOC6, TSSK6, ISCA2, NOC2L, ZNF317, STN1, CRLS1, SGPP1, GMPS, NSMCE4A, LRRC10B, ATP5ME, PC, TUBB4A, SMARCA4,
MZT2A, NBEAL1, NBPF11, OR6F1, MRPS27, KRTAP4-2, RARS2, CBLL1, DPH5, SMG7, CMKLR1, ALX3, ZNF511, NPIPA1, EXOC7, ZNF593, RPL36AL, H2BC14, TEDC1, LINC03124, OR7G2, TUBE1, BCL6, FARS2, ODR4,
PTMA, EARS2, BPTF, LIN54, EDAR, DCTN3, MOK, KNL1, TAF1D, DEK, ANKRD11, C19orf25, CDC26, LAMTOR3, HEMK2, NUFIP1, NUP58, BTF3L4, STT3B, DLG5, TBX3, CHMP1A, JMJD6, ASH2L, WASHC2C,
SEC61B, SKA1, BRD2, PPIA, ZNF687, KIF14, HNRNPA1, TIGD1, DPH1, OR4D9, POGZ, HUS1, ISYNA1, TADA2A, COG4, COX15, ABT1, EIF2S2, PNISR, NPEPPS, RBM12, PNO1, OR4N2, WDR83, KHSRP,
MRPL38, HLA-C, PRRC2A, RHOQ, ZNF217, TFB2M, TSLIG3B, CCP110, BORCS8, ZC3H13, FPGT-TNNI3K, NBPF15, RBX1, CFD, TRPM7, MRPL14, SUMO2, TUBA3D, SCAF4, VARS2, BNIP1, MRPS6, NFATC2IP, CRK, SNAP23,
MED31, TMCO4, TMCO6, MAP2K7, KCNK4, SLC7A8, IL1RAP, BIN1, MTMR3, OR7G1, TSC22D2, CHTOP, ARHGAP11B, LEMD2, DOLK, ABCB10, MRPL18, MSL1, GTF3C4, KLHL11, RNF123, ANKRD49, MRPL15, HMGB1, ZNF574,
PHF23, UBQLN4, HNRNPCL1, GCN1, STRIP1, SLC25A1, DFFB, EXOC8, TPRKB, NSD1, CBX1, AMY2A, KCTD10, NUPR2, EEF1B2, ARMC6, CHGA, CERS4, RRP36, TMEM167A, SLC35E2A, GLE1, GATAD2A, SLBP, WHAMM,
MRPS14, CSNK2A1, RMND5A, EPOP, PEF1, PTCD3, NDUFA11, MAP3K11, TM7SF2, PRPF18, SMIM7, CCDC9, RAD1, ATXN10, TEKT2, MANF, CTU1, SDHC, COX5A
